Organism: Homo sapiens
Source: Harmonizome dataset NIBR DRUG-seq U2OS MoA Box Gene Expression Profiles
Set type: drug perturbation
Association: gene-drug perturbation associations by differential expression of gene following drug perturbation
Measurement: gene expression by RNA-seq

Increased expression (5):
RPS29, ITPR2, RPS21, NDUFA11, COX6C

Decreased expression (2):
CTNND1 MRPS2

Set: BD-04-IN11_0.01uM
Dose=0.01uM, 3-Bromo-9-phenyl-5,7-dihydro-10-oxa-5,8-diaza-benzo[a]azulen-6-one, P2X4 Receptor Antagonists targeting P2RX4 (Novartis, 649958)
Link: https://pubchem.ncbi.nlm.nih.gov/compound/649958
